triclosan staphylococcus aureus gpl1339 gds3136 chdir
Homo sapiens, Enrichr library Drug Perturbations from GEO 2014

Study: GDS3136
Set type: genes differentially expressed after treatment with a drug or compound
Resource: http://www.ncbi.nlm.nih.gov/geo/

Up-regulated or higher (1749):
MURAB, PROS1, VRAR, SACOL0108, SA_C8722S7665_A_AT, SACOL2609, SACOL0986, GATB, DHRS4, P0A0M1, SACOL0320, P66938, GATC, SACOL2136, SACOL0319, SACOL2375, MATN1, SACOL1417, SACOL1590, SACOL0913, PLK4, SACOL1924, GALM, SACOL1892, SACOL0207,
SRRA, ZFYVE9, SACOL1620, SA_C3987S9878_AT, SACOL1996, SACOL2312, PDHA1, SACOL2371, FDAB, RLUB, SACOL2684, SACOL1739, SACOL2453, SACOL0468, SACOL0443, SACOL1240, FBAA, CCN6, SACOL0416, SACOL2610, SACOL0163, THRS, SACOL1578, SACOL0980, SA2303,
SACOL1945, SACOL2382, SACOL2460, SACOL2250, SACOL0403, GLS2, CYSJ, SACOL0159, GYRB, SUCD, CAP5O, MSRA, SACOL0984, SACOL2521, CAMS, MOAE, SACOL0106, SACOL2138, GALU, SACOL2063, SACOL2555, SACOL2344, PURE, SACOL2435, CYDA,
SACOL0902, SACOL0750, PHOP, RBGA, SACOL0875, SACOL2582, SACOL1902, SACOL2319, HISD, HISA, SACOL2530, SACOL0024, SACOL0114, SACOL2625, MURE, SPAG9, SA1814, SACOL1373, SACOL1679, SA0751, SACOL0614, SACOL1146, CAP5B, SACOL0405, UREG,
SACOL0371, SACOL2561, XSEB, SA2177, SACOL1670, SACOL1017, SA1762, UVRB, SACOL1307, CDD, SACOL1058, SACOL0174, DAPD, SACOL1576, SA1774, GLMU, SACOL0218, RSBW, SACOL1380, SACOL1541, SACOL1526, RPSR, SACOL0725, ILES, SACOL2533,
FPG, HOMER2, SACOL2279, SACOL2549, SAV1996, SACOL1963, LPDA, SACOL1923, CAP5P, SACOL2354, SACOL1026, SACOL2171, SACOL0756, MOBA, SACOL2638, NSAS, SACOL0629, BRNQ1, SACOL0272, SACOL1900, SACOL0528, SACOL1047, SACOL2597, SAV0906, Q5HG86,
RPLY, HISF, SACOL2349, SACOL1896, SACOL0385, SACOL0126, SA1759, TNPC, SACOL0611, SACOL2581, SACOL1130, MREC, SACOL1991, KDPE, SACOL0982, SACOL0313, SACOL0214, SACOL1561, SACOL2330, SACOL2663, SACOL0426, SACOL0185, SA1833, SACOL2670, SACOL0085,
SACOL1692, HEMG, SA1252, SACOL0467, SACOL1433, RNPA, SACOL0869, SA0516, SACOL2551, RNHC, SACOL0602, DNAE, SACOL0453, NFO, UREC, GUAB, MRAY, GAPA2, SACOL0714, SACOL0613, SACOL1788, SACOL0446, SACOL1286, SAV1991, SACOL0781,
RPSU, PYRB, SACOL0375, RPMA, SACOL2373, NUCB1, SACOL0197, CLS2, OPUD2, MNHB, SACOL0105, SACOL2599, SACOL0117, SACOL1656, SACOL2333, CAVIN4, SACOL2682, SACOL2446, BIRA, SDAAB, SACOL0635, GIDB, ATPG, SACOL0315, RPLN,
SACOL2195, RADA, SAV0910, AASDHPPT, SACOL0166, CARA, SACOL0704, SACOL0771, XERC, SACOL0381, SACOL2548, SACOL1360, SACOL1136, SAS061, RPSP, SACOL1842, SACOL0215, RECG, SACOL1308, SACOL1594, SA0799, SA0910, SACOL0152, SACOL0531, DEOC2,
PHI11_33, DEOD1, SACOL1503, SACOL1954, SACOL1108, SACOL1309, SACOL2357, SACOL1627, SACOL1759, SAV0899, RIBD, SACOL2325, SACOL2554, SACOL0120, SACOL2579, SACOL0940, SACOL1928, PANB, SACOL2572, ALR, ULAA, SACOL2248, SACOL0497, PYRG, ILVC,
NADD, LEXA, DEOB, SACOL0449, SACOL2321, SACOL2014, SACOL1885, ISDD, AROD, UHPT, SACOL0901, SACOL0851, SACOL0518, SACOL2665, INFC, SACOL1985, SACOL0164, LEUC, ARSD, SEG, SACOL2364, SACOL1423, SACOL0267, SACOL1570, SACOL0249,
SACOL1848, SACOL2425, SACOL1427, RSBU, KDPB, ILVD, SACOL1201, SACOL1186, RPME2, FHS, SACOL0689, SACOL0432, SACOL1810, SACOL2127, SACOL1117, SACOL2513, SACOL1348, RPLM, MURG, LRGB, SACOL1825, SACOL1821, TDK, SACOL2313, SACOL0194,
SACOL0772, DNAJB6, LYTR, SACOL1398, SACOL0129, SACOL0723, NUSA, BRNQ2, SACOL1687, SACOL0959, SACOL0957, SA1828, DNAA, SACOL2596, SSPA, SACOL2328, SACOL2522, PBP2, SACOL2517, MNHC, SACOL2647, SACOL0322, XPT, SACOL2296, SACOL1542,
SA1787, SACOL2733, SACOL1976, SACOL0102, SACOL2125, SACOL0059, SACOL0116, SACOL0201, HEME, SACOL1416, NAGA, KCNMA1, SACOL2269, SACOL1905, SACOL0690, PGM, FUSA, SACOL2461, ACNA, GLUD1, RPSB, SACOL1284, SACOL1030, SACOL1801, SACOL0862,
SACOL2036, SACOL1131, SA_C7348S6387_A_AT, SUN, SACOL0747, SACOL0383, SACOL1543, SACOL0551, SACOL1420, LYSS, SUFB, NUOF, DEF2, SACOL1712, SACOL2167, SA_C2386S9751_A_AT, SACOL1972, SACOL0230, SACOL1234, SARY, SACOL2646, MRAZ, SACOL1601, SACOL1579, RPSA,
PYC, ISAA, SACOL1020, SACOL0321, SACOL0457, SACOL0573, HYSA, SACOL0788, SACOL1772, SACOL0435, RHO, SACOL1236, LYTM, MRAW, SACOL2568, SACOL1120, SACOL1421, SACOL1034, SPYM3_1442, EBHA, SACOL2386, SACOL1004, PHI13_41, SACOL1327, SACOL1986,
NDK, SAV0905, RELA1, SACOL0262, F8, SACOL1669, SACOL1044, GLPP, SACOL0625, SACOL0011, SACOL2257, NRDD, SACOL2143, MYPE1550, SACOL0730, GLPT, CAP1B, SACOL0511, SACOL1792, SACOL2403, HOLA, SACOL1324, THRB, SACOL1593, TYRS,
CYDB, SACOL0564, SACOL1225, SACOL0928, ILVA1, CAP5E, SACOL0217, SACOL1738, SACOL2573, BUDA2, SIRA, SA2226, SACOL1481, SACOL2518, SACOL2416, SACOL0973, SACOL0776, SACOL0821, SACOL0811, CLFB, SACOL1024, SACOL1555, SACOL2588, SACOL0509, SACOL1143,
SACOL0323, ACCA, FOLK, SACOL0414, SACOL0764, SACOL1132, SACOL1997, SA1771, SAV0901, SACOL0238, AGRA, SLC41A1, RPLP, SACOL1682, SACOL0410, MUTY, NRDF, SACOL0668, SACOL2383, SACOL0241, SACOL0946, SACOL2729, SACOL2082, SCRR, F9,
SACOL2725, SACOL2585, SACOL2369, SACOL2603, HEXA, SACOL2705, SAV0890, SACOL1297, SACOL0662, SACOL1771, SA1784, SACOL0506, YYCJ, SACOL0525, SACOL2474, SACOL2593, SACOL0659, SACOL0763, SCDA, SDHB, CONSERVED HYPOTHETICAL ORF, SACOL1119, HSD17B8, SACOL2165, SACOL2144,
RARD, SACOL1826, SACOL1789, SACOL2346, SACOL0487, SACOL1101, INFB, HUP, BRNQ3, SACOL0325, PHIPV83P65, SACOL0327, SACOL0997, RPMB, SACOL0266, NIXA, SACOL1688, SACOL0422, EPHA2, SACOL2486, SACOL2086, SFTPA1, SACOL0397, SACOL0598, LPL7,
SACOL1107, FRP, UPPS, PHI11_13, BGLA, SACOL1845, SACOL0534, SACOL2454, PYRC, SACOL1349, FMHA, SACOL2492, SACOL0395, SACOL0125, SACOL2294, SACOL1841, SACOL0225, GLMS, SACOL2429, SACOL2080, SACOL0335, SACOL0157, SACOL1575, SACOL0175, SACOL0540,
SACOL0203, LACC, PROP, SACOL0945, SACOL1036, SACOL0370, TRIM54, FDHD, LYSA, SACOL2390, SACOL0777, NANA, SACOL0128, SACOL0864, SACOL0363, HEML2, SACOL1499, ATPB, SACOL0425, SACOL1484, SACOL0655, SACOL1207, SACOL2440, PANC, GEH,
SACOL1441, SACOL0654, PROC, SACOL1500, PYRD, SACOL2302, SACOL0401, SACOL2400, SACOL0447, SACOL2402, TOPA, SACOL2735, MURD, GLTA, PDHB, PGI, SACOL0303, SAS018, SA0141, MAN2A1, SACOL1482, ICAB, LEUB, SACOL2367, SACOL2298,
SACOL2519, SACOL2107, ATOB, HISH, SACOL0800, SACOL2290, MFD, SACOL0688, SACOL2706, PDHC, SACOL1749, MODB, SACOL1600, SIRR, SACOL1129, SARS1, SACOL0666, SAV0903, SACOL0789, SACOL1446, SACOL2449, TRPC, PDHD, SAV0859, SACOL1300,
SACOL0429, HLB, SACOL0089, THID2, HSLV, GNTP, SACOL1018, RELA2, RIBE, SACOL0077, SACOL0922, SACOL0285, SACOL1705, SACOL2718, SACOL0978, LYTN, SACOL0418, SACOL0671, CLPX, SACOL1475, SACOL0527, SACOL1434, PBP4, EFB, GUAC,
TSF, TKT, SACOL0261, SA_C10645S11098_A_AT, SACOL0243, SACOL1414, SACOL0828, SACOL1953, SACOL0863, SACOL0948, SACOL0477, SACOL0658, SACOL1915, SA1777, FNI, SACOL1681, SACOL2197, SACOL1483, SACOL0855, SACOL0237, CXCL9, SACOL2708, RPLA, PURB, BRD3,
SA0647, SACOL0430, SACOL0911, TNPA, SA1341, SACOL0232, TRXB, SACOL0368, SAV0887, SACOL1890, SACOL1298, GLTB, SACOL2255, SACOL0411, SACOL0981, SACOL0731, NRDI, SACOL0384, SACOL1392, SACOL1111, RPOB, SA0868, SACOL2164, SAV0894, SACOL1916,
SACOL1556, ENTB, SACOL1648, CUDT, SDRE, GNPTAB, SACOL2170, Q5HD61, SACOL2368, SACOL2707, SACOL1038, SACOL1975, PTSH, GAPA1, LACG, SACOL0579, SACOL0707, SACOL0092, ABCA, ALAS1, SA0669, SACOL0409, SACOL1903, SACOL0606, LAP3,
PHEA, SACOL1296, SACOL0417, SACOL0365, SAV0893, SACOL0695, SACOL2612, SACOL0831, SA1779, SACOL2649, SACOL1480, SA2424, SACOL1843, SACOL0770, OPPC, SACOL2531, SACOL1804, SA1071, SACOL1437, NTH, SACOL1259, SACOL0903, SACOL1560, SA_C3894S9845_A_AT, HUTI,
CAP5G, SACOL2488, SACOL0703, SACOL0104, SACOL0812, SACOL0932, SA1798, HYPOTHETICAL ORF, SACOL0787, HTRA1, SACOL0976, SACOL0686, SACOL2147, SACOL1548, SACOL0807, PRFB, SACOL1807, SACOL1765, SACOL2376, SACOL1904, SACOL0618, SACOL2251, RECJ, RECF, DLTD,
DNAN, ALDA2, LYPLA2P1, MENB, SACOL1779, SACOL2178, SACOL0728, UPPP, SACOL1090, SACOL1897, SACOL2378, ICAR, BIOD, SACOL0820, FOLD, SACOL1623, IDNK, SACOL0633, SAES, ATP5F1E, MNHE, ROCD1, SACOL0331, RPLC, SACOL1539,
SACOL0548, SACOL0931, GPXA2, SACOL1657, ZWF, SACOL1723, PHKA2, SACOL0347, SACOL2193, PRMA, SACOL0406, SAV1666, FOLC, P0A059, SACOL0517, SRRB, SACOL1147, SACOL0235, SACOL2470, DAPA, SACOL1761, FN1815, SACOL1063, KRCC1, SACOL0162,
TAGB, PTH, SACOL2438, SACOL1661, SACOL2732, URAA, SACOL2619, ARGG, SA1641, SACOL1050, SACOL0086, PLSX, SACOL0512, SACOL0176, BEX3, SACOL1835, SACOL1190, SACOL1239, SACOL0809, ICAA, TRMD, UREA, SACOL2293, POLK, SACOL2569,
DNAG, SACOL2565, KSGA, SA1772, SACOL1335, SACOL2483, GLTC1, PRKG1, SACOL1485, SACOL0224, SA_C10444S10884_AT, SACOL0093, MIAB, SACOL0630, SACOL2571, SACOL0942, SACOL2644, SACOL0762, SACOL1188, HLTF, ISDA, PEPQ, SACOL1777, SACOL0448, SACOL2374,
SACOL1667, SACOL0216, SACOL1422, SACOL2163, COMGC, SACOL1154, SACOL2039, SACOL2591, SACOL2546, SACOL1305, GND, SACOL1781, SACOL1674, SACOL0366, BUDA1, URED, TMEM94, SACOL1751, SACOL1577, GID, SACOL1967, SACOL0488, HUTG, OBGE, SACOL0550,
SA1118, PHI11_42, ARGR, SACOL2115, SACOL0885, LACD, SACOL0239, SACOL0975, SACOL2541, SA_C2416S9773_AT, SACOL1584, FFH, MALA, SACOL2731, FOLP, SACOL1683, SACOL2342, SACOL1310, SACOL0632, CAP5N, PURK, SACOL0947, CA_C1675, SACOL1314, SAV0904,
SA_C9191S10338_AT, RBKS, SACOL0372, ADK, SACOL1085, SACOL1988, SACOL0379, SACOL1906, SACOL0314, SACOL1973, SACOL0153, SA0142, SACOL1958, RPMF, MAN2C1, SACOL2343, OPPF, LACF, DLTB, ARCA, SA1778, TAGD, TAGX, PHI12P25, SACOL0537,
SA2267, SACOL0107, CRPPA, SACOL1495, SACOL1438, SACOL0724, SACOL1791, SACOL1479, SACOL0264, SACOL2450, SACOL1367, SACOL2334, SACOL0768, CHGA, SACOL1776, SACOL0712, TRME, RPLB, SA0670, BIOA, SACOL2303, SACOL1814, SACOL0871, YPFP, RSBV,
SACOL1633, SACOL0510, SACOL0330, RPMH, OB3106, TGT, LACB, SACOL0808, SACOL0252, ALD2, SACOL2598, SACOL2728, SACOL0523, SACOL2363, TAGA, SACOL1400, SACOL1836, PYRR, SA2264, SA1600, ATPH, SA1803, SACOL0382, XS, SACOL0872,
SACOL2278, SACOL1006, RPLL, OPPB, AHPF, LEUD, SACOL1037, NAGB, SACOL0803, SACOL1668, SACOL0075, SECY, SAS072, SACOL2479, SACOL2640, SDAAA, SACOL1498, DEOD, SACOL1520, UPP, SAV1953, SACOL0122, FABF, ISPA, SACOL0184,
SACOL1003, PFLA, SACOL1583, SACOL1711, RPE, SACOL0568, PRIA, SACOL0254, SACOL2407, SACOL0455, SACOL2673, SACOL2345, SACOL1794, SHMT2, PHI12P24, SACOL0394, CONTROL, TRPF, SACOL1602, SACOL0242, SACOL1426, TCAB, PAPS, CAP5M, SACOL2502,
TMK, SACOL0748, SACOL1086, SACOL0597, SACOL0628, MNHG, LPLLH_ORF299, MUTL, SACOL0257, SACOL2038, CYSK, SACOL0843, SACOL2430, SACOL1153, SACOL1152, SACOL0805, SACOL2412, SCPA, SACOL1089, SA_C7933S6918_AT, DRP35, SACOL0814, SACOL2734, SACOL2525, SACOL2359,
OPUD1, SACOL0880, SACOL1464, SBCC, SACOL0309, SACOL2276, SACOL2666, SUFD, SACOL1486, GUAA, SACOL0127, SACOL2713, SACOL2108, GLPK, MNHD, SSPC, VRAS, SACOL2477, SARR, SACOL0535, SACOL0617, SACOL0386, ARGH, SACOL2088, SACOL2556,
SACOL1440, SACOL0196, SACOL2308, SACOL0376, SACOL2331, SACOL2338, TPO, SACOL0741, ATPA, SACOL1532, DGKA, PURD, SACOL2339, CAP5F, SACOL2589, KDPA, SACOL1358, RPIA, XF1415, SACOL1183, EUTD, SACOL1218, SACOL1728, SACOL1613, SACOL1630,
SA_C10458S10895_AT, SACOL0804, SACOL2089, SACOL2246, SACOL1326, SACOL0694, SACOL0462, SACOL2021, DNAB, SACOL0504, SUCB, REXA, RPOZ, SACOL1230, RADC, COAD, ACUA, MOAB, SACOL0014, THYA, SACOL2439, RPLJ, SACOL1372, PURR, SACOL0450,
SACOL2315, SACOL0530, MCAT, RIBF, SACOL2360, SACOL0553, PHI12P02, SACOL2662, SACOL0178, SA0964, SACOL2153, SACOL1647, SACOL1940, SACOL1445, DLAT, SACOL2567, Q5HGV0, SACOL0929, SACOL1708, SACOL2361, SACOL2122, SACOL2033, SACOL0874, ARLS, SACOL1220,
SACOL0529, SERPINA2, CAP1A, SA2274, SACOL1948, SACOL1096, SACOL0939, SACOL2499, TAL, SACOL0179, CTAB, SACOL0308, SACOL0710, CLPC, SACOL0338, LIN1740, SACOL2304, SACOL1753, ARGJ, SACOL2052, SACOL2431, SACOL2256, SACOL1914, SACOL0202, SACOL2601,
CSCA, MW1932, SA1834, RPMG, RNHB, SACOL0917, SACOL1847, FABH, LRGA, Q5HI00, ENGB, SACOL1545, QUEA, LYTS, KDPD, SA_C1687S1419CV_X_AT, SA2350, SAV0888, SACOL2472, SACOL2557, CLPB, SACOL0007, SACOL2040, CODY, SA1760,
PBP1, ROT, SACOL0088, SA0745, UREE, SACOL1797, STX8, SAV0869, SACOL1724, SACOL0192, SACOL0193, FEMC, SACOL1402, SACOL0755, MNMA, FMTC, SACOL1987, PNBA, SAV0867, SACOL1917, SAV1977, ILVB, SACOL1510, YUKA, SACOL1971,
TYPA, SACOL0003, SAV0885, SACOL0555, SACOL1455, TPIA, SACOL0751, SA1766, SACOL1990, SACOL1467, SACOL0900, TRUB, SACOL0595, FTSA, SACOL1793, SACOL1989, SACOL2034, PBUX, QOXA, SACOL2162, TRPB, SACOL0745, AROB, SACOL0813, ALD1,
SACOL1653, SACOL2493, SACOL2252, SACOL1376, SACOL2356, SACOL2535, SACOL0180, HEMC, SACOL2044, BIOW, TNPB, GYRA, SACOL2529, HISZ, SACOL2724, SACOL2106, SACOL0924, DNAI, SACOL2674, SACOL1457, CBIO, SACOL0076, SACOL1444, DDL, SAER,
HSPG2, SDHA, SACOL0013, QOXB, SA2401, SACOL1460, RPSE, SACOL2648, SACOL1617, SA2218, PEPT, SACOL2587, HEMD, SACOL1592, SACOL0895, AROE, SACOL0332, SAV0868, SACOL1231, SACOL2160, SACOL1803, SACOL2478, SACOL0682, LACE, SACOL1051,
SPOIIIE, SACOL2418, SACOL1952, SACOL2035, PABA, SARV, ERAL1, XSEA, SACOL0977, SAV0801, SA1776, SACOL0350, BIOB, SACOL1774, SACOL2487, SA_C1542S9612_AT, QRSL1, SACOL0156, SACOL2317, SACOL1098, SACOL0925, SACOL2669, RPSK, SACOL0832, SACOL0427,
SACOL2041, SACOL0603, SACOL2672, SACOL2291, CAP5C, SACOL0503, ANSA, METE, ATPD, SUCA, SACOL1088, SACOL1935, SACOL0604, SACOL2169, SACOL2620, NIRB, SACOL2196, SACOL1775, SA0166, MQO2, SACOL2192, SACOL1115, SACOL0810, SACOL1412, SACOL2053,
SACOL0752, SET6, GIDA, SACOL1419, GLPD, FEMX, SACOL1299, IPK, RBPJ, NORR, SACOL1933, SACOL0779, QOXC, SACOL1043, SACOL1106, SACOL2491, SACOL0155, SACOL0265, MURQ, SACOL2485, THID1, YYCI, SACOL1281, SACOL0165, SACOL2124,
AAB94101, SACOL0612, SACOL1631, SA1832, SA0112, SACOL1591, INTU, YAJC, SACOL0656, SACOL1999, HISC, SACOL0930, SACOL0638, SACOL0187, SRTB, SACOL2118, SACOL0349, SACOL2448, SACOL0377, GGT, SACOL2297, ENGA, SACOL0909, PYRH, SACOL2109,
SACOL1941, ARCB1, PPNK, SACOL1946, POLA1, SACOL0639, SACOL2626, SACOL2671, SACOL1084, SACOL0739, MOAC, RPSS, SACOL2643, MNHA, SACOL2451, SACOL2442, TST, SA2259, SACOL0310, SACOL1502, SACOL2277, SACOL1927, SACOL0615, SACOL2020, SACOL1629,
ALDA1, SPOVG, SACOL0380, APOBEC3G, FTSW, SACOL1189, SACOL2547, YYCG, YLMF, SACOL0367, PEPA1, SACOL0596, SACOL1415, RNC, SACOL1071, SACOL0619, SACOL0130, TIG, SA1370, SACOL2476, PNP, SA1063, SACOL2651, SA0559, SAS041,
SACOL2114, HUTH, GNAS, SACOL2630, SACOL0893, SACOL2433, CAP1C, PARC, SACOL2711, SACOL2710, PDP1, SACOL1411, SACOL2608, CZRA, SACOL1799, SACOL1135, SACOL0305, DUT, ARGB, HOM, FEOB, SACOL2667, BETB, SACOL0431, RPOC,
SA1775, SACOL1121, SACOL2019, SACOL1844, ATIC, ACS, RPOD, SACOL1550, CAP5A, REXB, SACOL0228, ENO, SACOL0916, GUTB, SACOL2168, SACOL1041, SA1795, PTSI, SACOL1344, CYSE, SACOL1698, SACOL2209, SACOL2600, SACOL1581, SACOL1787,
SSPB2, SACOL2575, DAPB, IPDC, SACOL2245, MQO1, SAV0891, SACOL1251, TCAA, SACOL2621, SACOL2121, SACOL2318, ETV3, SACOL0445, MVK, LINC02154, SACOL2059, LIGA, SACOL1663, SACOL0744, SA2383, MURB, SACOL0454, SACOL0677, SACOL0499,
RPOA, SACOL2471, SAS070, PRFC, SACOL0115, MNHF, FABZ, FRR, SACOL0834, GLYS, RPLT, SACOL2295, MORF4, PURN, SAV1997, SACOL2475, SACOL2552, SACOL1465, SACOL2413, RPSI, GLRX5, SACOL1993, SACOL0208, SACOL1418, SLC6A3,
SACOL0519, SACOL0198, SACOL2624, SACOL1332, SACOL2676, SACOL0495, SACOL2366, SACOL2528, SA1783, SACOL0068, SA1829, GLPF, SACOL2072, SA0085, TRIM25, ATPC, TCAR, PURA, SA1801, GAPR, SACOL0213, FEMA, ANT(9), PUTA, SA_C10432S10865_AT,
COAE, FTSZ, RECQL, SACOL0687, SACOL2123, SACOL2133, SACOL1899, PGPEP1, GPMA, SACOL0408, ACCD, MURAA, SACOL0944, SACOL1466, BETA, SUCC, SACOL1589, SACOL2452, BLM, HPRK, SACOL0025, SACOL0199, SA2203, SACOL2550, SACOL2434,
MVAD, SAV0902, SACOL1219, DIVIB, ROCD, SACOL1133, SACOL0785, ARCB2, SACOL1645, SACOL2500, SACOL2288, SACOL1452, SACOL0212, CYSS, SACOL1907, SACOL2266, SACOL1732, SACOL1912, PFKM, SACOL0736, RPLD, SACOL1930, RPLO, ARGC, PEPF,
SACOL1209, CTRCT28, SA2352, SA1802, SACOL0692, METB, YYCF, SACOL2322, ADHP, SACOL2574, SACOL2727, SA_C1737S1469_A_AT, HLGB, SACOL2306, SA0167, SACOL2650, SACOL0846, RECN, SACOL0373, SACOL2161, SACOL0962, SACOL2190, SACOL2553, UTP25, PFLB,
SA_C7110S10118_AT, SA1765, PRFA, PHGDH, SACOL1019, P63619, SACOL2458, SACOL2607, SACOL1936, SACOL1979, ARLR, SACOL0463, SACOL1151, SACOL0374, SACOL2590, SACOL0387, SACOL2658, SACOL0485, SACOL1660, SACOL1664, SACOL0778, SAV1995, GCVH, SACOL0722, RIBBA,
SACOL0607, SACOL1386, MOBB, SACOL1658, SACOL0111, SAV0896, SACOL1012, EBP, SACOL2616, SACOL1156, SACOL1021, SERS, SACOL2467, SA1769, LEUA, SACOL1359, PFOR, FUMC, LIPA, SACOL0135, THIE, ATPF, SACOL0926, SACOL1628

Down-regulated or lower (14):
SACOL1944 SACOL2709 SACOL2320 SACOL2037 SACOL1849 SACOL0735 SACOL1671 SA0671 SACOL0989 SA1768 SAV0897 SACOL1128 SAV0913 SA1780
